Organism: Homo sapiens
Source: Enrichr library RNAseq Automatic GEO Signatures Human
Set type: genes differentially expressed between conditions of a GEO RNA-seq study

Up-regulated or higher (250):
PTPRN2, CPA4, LPIN2, NRP1, SPARC, INSIG1, PAM, C1QTNF3, LIF, TGFBR2, COL5A3, PAPSS2, BCL6, PIK3R3, CCN1, MELTF, F2RL3, NPR1, ADAM19, JAK3, TM4SF19, IFI6, HLA-DPA1, BCAS3, IFIT1,
ITGA10, ADAM12, CCPG1, EXOC3L2, TCN1, CCN2, CALCOCO2, SH3PXD2A, UBA7, TPP1, CADM4, ITGA11, CHI3L2, MT-ND5, FBLIM1, PLAUR, FKBP10, SLFN5, PLXNA3, AP000769.1, LAMB3, CARD8, PLEKHG4, SPRED3, IFI27,
FN1, MT-ND6, LAMB2, FRG2, COL5A2, MT-ND1, TFPI, COL1A2, CXCL8, IFIH1, SPON2, PLEKHB1, SEMA7A, LGI3, HLA-DMA, COL11A1, RCN3, CCN6, PLXNA1, STAT3, CRISPLD2, MICALL2, CD59, MAMDC2, B2M,
IRF7, FCRLA, IFI35, SYTL5, BHLHE40, MYL9, IRGQ, CELF2, CCDC9B, UROC1, RNF128, A2M, MX1, STOM, ABCA7, RIGI, HLA-DRA, PLEC, SYTL2, IGFBP3, CRYAB, MAP3K7CL, IL1RAP, NPTXR, IFITM1,
COL4A3, NLRP1, IRF9, FABP5, CLN5, OLFML3, BTBD19, CERCAM, TIMP3, SMIM3, MT-ND4, MCFD2, LENG8, CAPG, SNED1, BIRC3, LAMA5, MYO1E, GNS, MYLK, LGMN, ADAM9, COL9A1, S100A4, HLA-DPB1,
FADS2, EFEMP2, TNFRSF12A, OAS2, VAMP8, COL4A1, USP18, THBS2, GOLGA8B, PRKCA, ITGA3, TTLL3, CTSZ, PREX1, ATP13A2, TFPI2, SYNM, TPM2, MAGED1, CREBRF, MXRA7, GPC6, TGM2, CCND2, ADAMTS1,
PARP14, MT-CO1, MAP3K9, SERPINE2, ITGAV, LRRC15, ITGA1, NT5E, NIBAN1, OAS3, TEX13C, CD36, VWA1, COL6A2, TRPM4, TRIM22, SYNJ2, CPXM1, UNC13A, SERPINE1, LRRK1, APOC4-APOC2, CD74, NOMO1, APOL6,
ANGPTL4, RNASE1, LTBP3, STX1A, CIITA, NHLRC3, MT-CYB, EMILIN1, CTSB, HLA-B, COL4A4, MTRNR2L12, DDX60, PARP9, STAB1, ZNFX1, CAPS, XAF1, MALL, ITGB3, FGFRL1, VEGFA, COLGALT2, ICAM1, SLC37A2,
COL15A1, HBEGF, SEMA4C, STAT1, TP53INP1, MMP15, SERPIND1, ENPP2, TGFBI, SLC20A1, P4HA2, TM4SF1, EPAS1, UNC13D, ZBTB46, DHCR7, DCSTAMP, WFDC1, HELZ2, IGFBP5, ITM2B, ACTN2, KIAA1671, HIPK2, SERPINA3,
DCBLD2, EPHA2, LAPTM5, MLC1, EGR1, PPIC, CRELD1, TF, COL6A1, NR4A2, RSAD2, ANPEP, DTX3L, GLDC, TENM1, SAMD9L, DKK3, STAT2, TGFBR3, CACNA2D4, COL11A2, RGS5, PROS1, OAS1, PABPC1L

Down-regulated or lower (250):
ACTB ACTN1 ADAM23 ADCY3 ADPGK ALDH1A3 AMACR ANKIB1 ANLN ANP32B ANP32E APOBEC3B ARHGAP11A ARL6IP1 ART3 ASB2 ASF1A AURKA B3GNT7 B4GALT3 BIRC5 BSG BTF3 BUB1 BUB1B
BZW2 C1QBP CARM1 CASK CCNA2 CCNB1 CCNB2 CCNG1 CCT5 CCT7 CD164 CDC20 CDC25B CDC45 CDC6 CDK1 CDKN2C CDKN3 CENPA CENPE CENPO CEP55 CHEK1 CIP2A CIT
CKAP2L CNTRL CORO1C COX7C CS CSE1L DAAM2 DBF4 DCLK1 DCLRE1B DCT DDX39A DEK DEPDC1 DHFR DHX33 DIAPH3 DKC1 DLGAP5 DLX1 DNAAF5 DNMT1 DPYSL3 EIF4B EIF5A
ERBB3 ESPL1 EVA1A FAM20A FAM20B FECH FEN1 FKBP1A FOXM1 FZD7 GAB2 GART GAS7 GINS2 GOLIM4 GPI GREB1 GTSE1 H2AZ1 HMGB1 HMGB2 HMGB3 HMGN2 HMMR HNRNPA1
HNRNPA2B1 HNRNPC HSD17B10 HSP90AB1 HSPD1 IFRD2 IMPDH2 INCENP KHSRP KIF11 KIF14 KIF15 KIF20A KIF23 KIF2C KIF4A KIFC1 KNL1 KPNA2 LBR LITAF LMNB1 LOXL4 LRATD2 LRRTM4
LYPD1 MCM3 MCM4 MCM5 MCM6 MCM7 MCMBP MDFI MELK MGAT1 MGAT5 MIMS1 MITF MRFAP1 MRPL12 MRPL13 MRPL15 MTHFD1 MYBL2 MYC MYH9 MYO10 NAA50 NASP NCAPD2
NCAPG2 NCAPH NDC1 NDRG1 NIPA2 NPM1 NPTX1 NRAS NRGN NRROS NUSAP1 PA2G4 PABPC4 PAICS PARVB PBK PCDH7 PCNA PFN1 PHB2 PHF19 PIMREG PITRM1 PLK1 PLN
PLS3 POLD2 PPARGC1A PPP2R5A PPT2 PRC1 PREP PRKCSH PRR11 PSMB7 PSMC1 PTMA PTTG1 RAB38 RAB5C RAD21 RAN RANBP1 RBM3 RFC2 RNASEH2A RP11-673C5.1 RPL14 RRM1 RUVBL1
RXRG SDC3 SEMA3B SEPHS1 SEPTIN11 SERTAD4 SET SKA3 SLC25A5 SLC35F1 SLC43A3 SLC45A2 SLC4A7 SLC7A5 SMARCA4 SMC1A SMC4 SNRPA SNTB1 SORD SPAG5 SPDL1 SPSB1 SSRP1 ST6GALNAC3
STMN1 SURF4 SYS1 TBC1D14 TDRD7 TGFA TK1 TMPO TOP2A TOPBP1 TPM3 TPX2 TRIL TRIP13 TRMT112 TSPAN14 TUBA1B TUBB TXNDC12 TYMS UQCRC1 VGF XYLT1 YBX1 YWHAZ

Set: Regulated Dnmt1 Wm266 Melanoma GSE150557 1
Study: GSE150557
